Organism: Homo sapiens
Source: Enrichr library LINCS L1000 Chem Pert
Set type: genes differentially expressed after treatment with a drug or compound
Resource: https://clue.io/

Up-regulated or higher (119):
- ABCA5 (ATP binding cassette subfamily A member 5)
- ABCA6 (ATP binding cassette subfamily A member 6)
- ACTL7A (actin like 7A)
- ADA (adenosine deaminase)
- ADAMTS8 (ADAM metallopeptidase with thrombospondin type 1 motif 8)
- ADCY2 (adenylate cyclase 2)
- ADCYAP1 (adenylate cyclase activating polypeptide 1)
- ADH5 (alcohol dehydrogenase 5 (class III), chi polypeptide)
- AGK (acylglycerol kinase)
- AIRIM (AFG2 interacting ribosome maturation factor)
- AK2 (adenylate kinase 2)
- ALDH1L1 (aldehyde dehydrogenase 1 family member L1)
- AOX1 (aldehyde oxidase 1)
- APBA1 (amyloid beta precursor protein binding family A member 1)
- APOC1 (apolipoprotein C1)
- APOE (apolipoprotein E)
- ARHGAP19 (Rho GTPase activating protein 19)
- ARHGAP22 (Rho GTPase activating protein 22)
- ARHGEF17 (Rho guanine nucleotide exchange factor 17)
- ARHGEF3 (Rho guanine nucleotide exchange factor 3)
- ARID1A (AT-rich interaction domain 1A)
- ARID5B (AT-rich interaction domain 5B)
- ARL2BP (ARF like GTPase 2 binding protein)
- ATP2B1 (ATPase plasma membrane Ca2+ transporting 1)
- ATP2B3 (ATPase plasma membrane Ca2+ transporting 3)
- ATXN2L (ataxin 2 like)
- BHLHE40 (basic helix-loop-helix family member e40)
- BLCAP (BLCAP apoptosis inducing factor)
- C1orf35 (chromosome 1 open reading frame 35)
- C6orf120 (chromosome 6 open reading frame 120)
- CACNG5 (calcium voltage-gated channel auxiliary subunit gamma 5)
- CAPG (capping actin protein, gelsolin like)
- CAPN10 (calpain 10)
- CASP6 (caspase 6)
- CAV2 (caveolin 2)
- CCL18 (C-C motif chemokine ligand 18)
- CCNA2 (cyclin A2)
- CCND2 (cyclin D2)
- CDC25B (cell division cycle 25B)
- CDC45 (cell division cycle 45)
- CEP164 (centrosomal protein 164)
- CFH (complement factor H)
- CLCN7 (Cl-/H+ antiporter 7)
- CLEC4A (C-type lectin domain family 4 member A)
- CNPPD1 (cyclin Pas1/PHO80 domain containing 1)
- COPS8 (COP9 signalosome subunit 8)
- CPN2 (carboxypeptidase N subunit 2)
- CRISP1 (cysteine rich secretory protein 1)
- CRYZ (crystallin zeta)
- CST6 (cystatin E/M)
- CYLD (CYLD lysine 63 deubiquitinase)
- CYP4A11 (cytochrome P450 family 4 subfamily A member 11)
- DCAF11 (DDB1 and CUL4 associated factor 11)
- DDB2 (damage specific DNA binding protein 2)
- DERA (deoxyribose-phosphate aldolase)
- DGCR6L (DiGeorge syndrome critical region gene 6 like)
- DLGAP4 (DLG associated protein 4)
- DPM2 (dolichyl-phosphate mannosyltransferase subunit 2, regulatory)
- DPT (dermatopontin)
- DSG2 (desmoglein 2)
- DUSP22 (dual specificity phosphatase 22)
- DYRK1B (dual specificity tyrosine phosphorylation regulated kinase 1B)
- DYRK2 (dual specificity tyrosine phosphorylation regulated kinase 2)
- EBP (EBP cholestenol delta-isomerase)
- EI24 (EI24 autophagy associated transmembrane protein)
- ENDOU (endonuclease, poly(U) specific)
- ERG28 (ergosterol biosynthesis 28 homolog)
- ETV2 (ETS variant transcription factor 2)
- FBXO9 (F-box protein 9)
- FERMT2 (FERM domain containing kindlin 2)
- FOXC2 (forkhead box C2)
- FRS2 (fibroblast growth factor receptor substrate 2)
- FUS (FUS DNA/RNA binding protein)
- GLO1 (glyoxalase I)
- GNAI2 (G protein subunit alpha i2)
- GNL3L (G protein nucleolar 3 like)
- GOLGA2 (golgin A2)
- GULP1 (GULP PTB domain containing engulfment adaptor 1)
- H2BC8 (H2B clustered histone 8)
- HCCS (holocytochrome c synthase)
- HDGFL3 (HDGF like 3)
- HLF (HLF transcription factor, PAR bZIP family member)
- INHBE (inhibin subunit beta E)
- INVS (inversin)
- ITGB2 (integrin subunit beta 2)
- KCNK5 (potassium two pore domain channel subfamily K member 5)
- KLHL26 (kelch like family member 26)
- LHCGR (luteinizing hormone/choriogonadotropin receptor)
- LINC03124 (long independently transcribed non-coding RNA 3124)
- LMO4 (LIM domain only 4)
- MAP2K2 (mitogen-activated protein kinase kinase 2)
- MEIS3P1 (Meis homeobox 3 pseudogene 1)
- MISP (mitotic spindle positioning)
- MT1G (metallothionein 1G)
- MTMR7 (myotubularin related protein 7)
- NAXD (NAD(P)HX dehydratase)
- NBR1 (NBR1 autophagy cargo receptor)
- NCR3 (natural cytotoxicity triggering receptor 3)
- NOL3 (nucleolar protein 3)
- NOP14-AS1 (NOP14 antisense RNA 1)
- NPM1 (nucleophosmin 1)
- NPRL3 (NPR3 like, GATOR1 complex subunit)
- ODR4 (odr-4 GPCR localization factor homolog)
- PNP (purine nucleoside phosphorylase)
- PPP1R17 (protein phosphatase 1 regulatory subunit 17)
- PROS1 (protein S)
- PTK2B (protein tyrosine kinase 2 beta)
- PTPRJ (protein tyrosine phosphatase receptor type J)
- RAD50 (RAD50 double strand break repair protein)
- RASGRF1 (Ras protein specific guanine nucleotide releasing factor 1)
- RNF34 (ring finger protein 34)
- SMC1A (structural maintenance of chromosomes 1A)
- SORBS3 (sorbin and SH3 domain containing 3)
- SPAG7 (sperm associated antigen 7)
- TAF1A (TATA-box binding protein associated factor, RNA polymerase I subunit A)
- TLCD3A (TLC domain containing 3A)
- TMEM230 (transmembrane protein 230)
- TP53 (tumor protein p53)
- UBQLN2 (ubiquilin 2)

Down-regulated or lower (112):
QTGAL, TIMM17B, CDH18, CDC123, FERMT2, CNIH1, CDC16, IKBKE, ADCY1, CD86, ACTB, ANXA3, GRK3, DEGS1, ASB1, GUCY1A2, ELOC, GFI1B, MAPK13, CALR, CDKL5, FLJ11292, CENPN, FGF18, GABRG2,
ALOX12, GNAQ, ARHGDIB, AMD1, DAXX, ANKLE2, DLX4, ARL1, COL4A6, KIFBP, EFCAB14, FUBP1, ACTA1, DCAKD, COL5A1, TRAM2, PIP4K2B, CENPA, DBN1, FUT2, RAB27A, RAB31, CYP2D6, C2CD2, FOLH1,
AMH, EGFR, ST3GAL5, CHD9, MYL9, ASTN1, GMPR2, GPX7, CDC14A, JADE2, LSR, H2BC5, ADH5, ARHGAP26, ANKRD36BP2, FKBP4, ADAM5, FKBP15, PTPRC, APOL5, PSME2, KXD1, LAGE3, EFHD1, PPP1R13B,
PAFAH1B3, H2AC6, GOLGA7, RALA, STAT5B, GPATCH3, ALOX12B, SACK1E, EIF4EBP1, ADGRE3, ZNF10, ATP6V1D, RFC2, RTL10, ZC2HC1C, CNOT4, BCAR3, GNAS, H2AZ2, HYOU1, DDOST, DUSP3, ALAD, TOPBP1, ANKRD2,
CDC42EP3, EED, CES3, JMJD6, RETREG1, AEBP1, PPID, ADGRB3, ABHD2, GAP43, WASF3, BCL6

Set: CPC014 MCF7 24H-hy-11066-10.0
